BBS1
Homo sapiens, CM4AI KOLF21J CRISPRi Gene Perturbation Atlas, Harmonizome

Up-regulated genes (250):
TSLIG3A, H3C6, ALX4, THAP3, CALHM3, GFRA3, SQOR, TRPC1, SUN3, C4orf17, ISM1, LTN1, TNFRSF6B, SLC50A1, ICAM2, CRYBA4, SCGB3A1, GATAD1, PTGFR, BACH1, SLC6A12, ANKS1B, NR4A2, CHRDL2, FOXE1,
IL23R, YARS2, NKAP, DES, ADGRG1, ZNF547, VPREB3, CCDC6, FBXO47, C1QTNF7, CD22, KCNS2, SGCE, CRTC3, IFITM10, LGALS2, CDCA7, ASCL5, CKM, SLCO1C1, ALDH2, C6, LOC107986837, PIGO, LHX5,
ARL1, MYL3, OTOP2, FOXP3, IL32, ALDH3B1, HTD2, CD27, GRM8, BHMT2, SDK2, ENSA, PABPC5, LY6G6C, FAM184B, NPAP1, CA1, TMPRSS15, NOD2, ATOH7, NTRK1, TRPM2, RNF185, TIGD1, GRXCR2,
TMEM178A, DHRS9, LMNTD1, STMN1, LGR6, TELO2, LAP3, TRIM15, CDH17, LORICRIN, FREM2, LILRA6, SPDYE5, FSIP1, ELMOD3, CLDN6, SERPINB8, PLA2G2A, UBE2NL, TLR7, TUBA4B, CLDN5, SPMAP1, KISS1R, ACTG2,
PTGER2, TEX26, MMEL1, ENTPD2, POSTN, VWA7, CEP350, CHRNG, COL19A1, TBX1, YIPF7, CPNE9, TFAP2E, GLIPR1L2, RGS21, SORBS3, USP26, USP9X, MT1M, MAP3K7, GCKR, H1-8, SHD, OPRL1, IGSF8,
OR2B2, SHISA3, FBXL14, FOXC1, NHEJ1, TMPRSS11F, PDXK, BTG4, HAO2, VDAC3, SLC28A2, NUP214, PTOV1, SAMHD1, GALNT15, IGFL3, MUC5B, RP1, C16orf78, RNF17, ZNF436, DERPC, CARD16, GRIA2, PPM1B,
CCR9, ZNF613, VCX3B, OIT3, GALNT1, PRDM13, LOXHD1, REEP2, TMIGD2, TNFSF10, GPR88, SLCO1B3, WDR64, PXDC1, EDN3, SPI1, CCR6, PCDHGA12, RIIAD1, ARHGDIA, SHC4, SDR16C5, PGM5, EOMES, GBF1,
DHX40, ETV4, WNT3A, MYO5A, AVP, NEK8, FNDC3A, ZMYND15, NEU4, OPN1SW, FZD1, CXCL2, MEOX1, RORC, SPATA31G1, PLET1, PRDM6, ZNF329, KCNU1, LRRC55, TRPM8, SLC46A2, ABRA, HMX2, PPP1R3A,
MPIG6B, LRRTM3, DSTYK, USP24, COMMD1, KCNE2, AMDHD1, GTPBP3, BAHCC1, HCST, SFTPB, PPFIBP2, ORC2, ZC3H11D, CYP26A1, ACADS, CASS4, KLK11, PSMA8, IRGM, MAGOHB, NUP205, TNC, SMC1B, C17orf107,
TMEM100, ESPNL, PEX39, TTC17, KCNK2, UNC45B, CAVIN3, DMRTB1, KLHL2, F2RL2, GTSF1, TUBA3D, STRC, CRHBP, GAGE10, ABCB4, HORMAD1, GRAP, COL17A1, UMAD1, DUSP8, EHHADH, CIMIP2C, EIF4EBP1, GPR21
